Organism: Homo sapiens
Source: Harmonizome dataset Tahoe Therapeutics Tahoe 100M Perturbation Atlas
Set type: drug perturbation
Association: gene-drug perturbation associations by differential expression of gene following drug perturbation
Measurement: gene expression by RNA-seq

Increased expression (100):
EFNA5, EEF2, SAMD4A, MYH9, FLNA, BNIP3, ACTG1, EEF1G, EXT1, PTPRG, EIF4B, ENKUR, SRRM2, TEAD1, LUC7L3, CALD1, PLOD2, ERRFI1, PPFIBP1, ADAM19, PBX3, MARCHF4, MSN, MED13L, PPP3CA,
APLP2, RUNX1, CD163L1, MT2A, BRD2, PKM, SATB2, SPRED1, ARID1A, FRMD6, USP34, P4HA1, KLF7, WDR26, HNRNPA1, EIF3A, ACTN1, DYNC1H1, HDAC9, PRRC2A, SFPQ, TLE4, NCOR2, OGT, RB1CC1,
HSPA8, RPL3, YEATS2, RPL37A, BDNF, ATP13A3, SMG6, ETS1, PRRC2C, ITGA3, RPL4, MCL1, MYL6, SMAD3, YAP1, DGKD, WNK1, EIF4A1, ARB2A, BCAR3, HMGA2, ANP32B, PRRC2B, KLC1, PCBP2,
RPS2, CDK19, CCN2, PRKCE, SET, FOSL2, LOXL2, MAML2, TAF1, VGF, PLEC, RPS12, ERC1, PHC3, PFKFB3, DLC1, DSCAM, NPC1, FLRT2, VCL, CTIF, MACF1, BIRC6, CCDC88A, EEF1A1

Decreased expression (100):
- GAPDH (glyceraldehyde-3-phosphate dehydrogenase)
- VIM (vimentin)
- RPS6 (ribosomal protein S6)
- HSPA5 (heat shock protein family A (Hsp70) member 5)
- TPT1 (tumor protein, translationally-controlled 1)
- HSP90B1 (heat shock protein 90 beta family member 1)
- TMSB10 (thymosin beta 10)
- ERO1A (endoplasmic reticulum oxidoreductase 1 alpha)
- LSAMP (limbic system associated membrane protein)
- FTL (ferritin light chain)
- PTMA (prothymosin alpha)
- RPS24 (ribosomal protein S24)
- RPL35A (ribosomal protein L35a)
- CALM1 (calmodulin 1)
- SLC8A1 (solute carrier family 8 member A1)
- CANX (calnexin)
- H1-0 (H1.0 linker histone)
- AKAP12 (A-kinase anchoring protein 12)
- HSP90AB1 (heat shock protein 90 alpha family class B member 1)
- RPLP0 (ribosomal protein lateral stalk subunit P0)
- WSB1 (WD repeat and SOCS box containing 1)
- RPL8 (ribosomal protein L8)
- PTK2 (protein tyrosine kinase 2)
- RPL12 (ribosomal protein L12)
- RLF (RLF zinc finger)
- TRIO (trio Rho guanine nucleotide exchange factor)
- EGR1 (early growth response 1)
- IER3 (immediate early response 3)
- RPS8 (ribosomal protein S8)
- PHACTR1 (phosphatase and actin regulator 1)
- RPL34 (ribosomal protein L34)
- FNDC3B (fibronectin type III domain containing 3B)
- MAP4 (microtubule associated protein 4)
- NUCKS1 (nuclear casein kinase and cyclin dependent kinase substrate 1)
- RAD21 (RAD21 cohesin complex component)
- HSP90AA1 (heat shock protein 90 alpha family class A member 1)
- ARL6IP1 (ARL6 interacting reticulophagy regulator 1)
- TPM4 (tropomyosin 4)
- USP3 (ubiquitin specific peptidase 3)
- ABL2 (ABL proto-oncogene 2, non-receptor tyrosine kinase)
- CDH13 (cadherin 13)
- UBC (ubiquitin C)
- ADAMTS6 (ADAM metallopeptidase with thrombospondin type 1 motif 6)
- PARD3 (par-3 family cell polarity regulator)
- NAP1L1 (nucleosome assembly protein 1 like 1)
- RPS25 (ribosomal protein S25)
- TMEM123 (transmembrane protein 123)
- NAMPT (nicotinamide phosphoribosyltransferase)
- TMEM263 (transmembrane protein 263)
- SBF2 (SET binding factor 2)
- RPL36A (ribosomal protein L36a)
- QKI (QKI, KH domain containing RNA binding)
- RPL23 (ribosomal protein L23)
- HSPD1 (heat shock protein family D (Hsp60) member 1)
- RPL32 (ribosomal protein L32)
- VDAC1 (voltage dependent anion channel 1)
- HMGA1 (high mobility group AT-hook 1)
- ACTR2 (actin related protein 2)
- DEK (DEK proto-oncogene)
- HMGB1 (high mobility group box 1)
- PDIA3 (protein disulfide isomerase family A member 3)
- RTN4 (reticulon 4)
- SSR3 (signal sequence receptor subunit 3)
- RPS13 (ribosomal protein S13)
- RYBP (RING1 and YY1 binding protein)
- RPL11 (ribosomal protein L11)
- GNAS (GNAS complex locus)
- TOP2A (DNA topoisomerase II alpha)
- GARS1 (glycyl-tRNA synthetase 1)
- RAB1A (RAB1A, member RAS oncogene family)
- GNB1 (G protein subunit beta 1)
- ELL2 (elongation factor for RNA polymerase II 2)
- ITGB1 (integrin subunit beta 1)
- MAP3K2 (mitogen-activated protein kinase kinase kinase 2)
- RPS5 (ribosomal protein S5)
- RPL19 (ribosomal protein L19)
- TAOK1 (TAO kinase 1)
- RBPJ (recombination signal binding protein for immunoglobulin kappa J region)
- PDE4D (phosphodiesterase 4D)
- YWHAZ (tyrosine 3-monooxygenase/tryptophan 5-monooxygenase activation protein zeta)
- RPLP2 (ribosomal protein lateral stalk subunit P2)
- RPL31 (ribosomal protein L31)
- CD55 (CD55 molecule (Cromer blood group))
- HNRNPA2B1 (heterogeneous nuclear ribonucleoprotein A2/B1)
- BTG1 (BTG anti-proliferation factor 1)
- JUN (Jun proto-oncogene, AP-1 transcription factor subunit)
- FBXO11 (F-box protein 11)
- CDK17 (cyclin dependent kinase 17)
- YWHAE (tyrosine 3-monooxygenase/tryptophan 5-monooxygenase activation protein epsilon)
- RPS16 (ribosomal protein S16)
- CALM2 (calmodulin 2)
- FAM162A (family with sequence similarity 162 member A)
- MAP4K5 (mitogen-activated protein kinase kinase kinase kinase 5)
- PSMD14 (proteasome 26S subunit, non-ATPase 14)
- NSD2 (nuclear receptor binding SET domain protein 2)
- ZFAND3 (zinc finger AN1-type containing 3)
- RPL38 (ribosomal protein L38)
- HILPDA (hypoxia inducible lipid droplet associated)
- TEX14 (testis expressed 14, intercellular bridge forming factor)
- KDM3A (lysine demethylase 3A)

Gene set: Ivabradine (hydrochloride)_LOX-IMVI
Ivabradine (hydrochloride) perturbation in LOX-IMVI cell line (Tahoe Therapeutics)
